# BRD-K12184916_NVP-BEZ235_BT20_3_h_1.11_um

Organism: Homo sapiens
Source: Harmonizome dataset LINCS L1000 CMAP Signatures of Differentially Expressed Genes for Small Molecules
Set type: small molecule perturbation
Association: gene-small molecule associations by differential expression of gene following small molecule perturbation
Measurement: gene expression by L1000 assay

Increased expression (17):
1060P11.3, ABHD4, ALCAM, ARID4B, CCN2, CDH11, CDKN1B, ERBB3, GATA3, IKBKE, MMP14, OXTR, PIK3IP1, RGS1, SESN1, TUBA1A, TXNL4B

Decreased expression (16):
CDC25A, CDKN2A, EFEMP1, EFNB2, EPHX1, G0S2, GPX3, IGF1, LGALS3, MAT2A, PAK1IP1, POLE2, RHOBTB3, SCG5, TMEM176B, TUBA4A
